Organism: Homo sapiens
Source: Enrichr library LINCS L1000 Chem Pert
Set type: genes differentially expressed after treatment with a drug or compound
Resource: https://clue.io/

Up-regulated or higher (30):
ADAMDEC1, ARL6IP5, ATP6V1D, CCL19, CCL21, CD27, CDKN2A, CHPT1, GREM1, GZMK, IKBKE, ISG20, JUN, KRT8, LGALS3BP, LTB, MTUS1, PDLIM5, PLAC8, PLOD2, POU2AF1, PTGS2, SERPINE2, SFRP1, SGK1,
TBC1D4, THAP11, THBS2, TNFAIP3, TUSC3

Down-regulated or lower (43):
ABCC5 ADIRF AOC1 BASP1 C14orf132 C6orf62 CAV1 CCL4 CCP110 CKB COLEC12 CRABP2 CRYAB DAPK1 EIF5A ENPP4 FCER1A FEZ1 FKBP1B GPM6B IL1B IRS2 MFAP5 MT1M NEBL
PER2 PPL PRUNE2 RBP4 RNASE1 S100P SNAP25 SPP1 SSBP2 STK10 SYT1 TMEM47 TPPP3 TWIST1 UNC13B VSIG4 ZDHHC11 ZIC1

Set: LJP005 PC3 24H-AS-601245-0.37
